Dosage Increase Responsivity Ameliorates GSE104775 3
Mus musculus, Enrichr library RNAseq Automatic GEO Signatures Mouse

Study: GSE104775
Set type: genes differentially expressed between conditions of a GEO RNA-seq study

Up-regulated or higher (250):
Plod3, Cyba, Ift25, Cx3cr1, Pcyt2, Itgam, Mvd, Tmem252, Cybrd1, Fbxw17, Spi1, Tcn2, Sparc, Fdps, Tgfbr1, Itgb5, Rasal3, Irf8, Mamdc2, Lair1, Samsn1, Tgfbr2, Mpeg1, Nckap1l, Rnf213,
Cd48, Rcsd1, Syngr2, Cd37, Adap2, Msmo1, Fuca1, Cd53, Elovl1, Ly86, Pde3b, Cyth4, Zfp36, Hpgds, Lat2, Fmnl3, Fcrl2, Abca9, Tec, Tle1, Abi3, Scamp2, Ctsz, Irag2, Pik3cg,
Tifab, Apobec1, Lgals9, Tyrobp, Tbxas1, P2ry6, Klhl6, Fcer1g, Pdlim4, Acat2, Cd9, Hmgcs1, Fes, Thrsp, Gpx1, Galnt15, Tlr7, Capg, Tnfrsf1a, C4b, Psen1, Nsdhl, Gvin4, Tmed3, Anxa3,
Mfsd1, Cmc4, Lyn, Bin2, Ftl1, Cd300lf, Cd86, Slc15a3, Rin2, C1qc, Slco2b1, Pnpla7, Tent5c, Necap2, Ikzf1, Sdc4, Clic1, Fcgr3, Crabp2, F11r, Trim12a, Col16a1, Ptpn6, Ncf2, Naip6,
Ucp2, B2m, Prdx6, Adam17, Entpd1, Lgals3bp, Lss, Cd33, Ldlr, Hexa, Slc14a1, Csf3r, Gpr34, Havcr2, Aspg, Fdft1, Rnase4, Thy1, AI467606, Tcim, Tor4a, Cdk6, Osmr, Plek, Tmem154,
Hvcn1, Cebpa, Myo1f, Slc11a1, Ch25h, Pag1, Cmklr1, Cebpd, Naip5, Taf6l, Inpp5d, Selplg, Slc37a2, Ctsd, Cd14, Hmox1, Pbxip1, Tmem119, Insig1, Rpl39, Cmtm6, Unc93b1, Tead2, Man2b1, Itgb2,
Prkcd, Rpl41, Vsir, Kcnk6, Gpr183, Siglech, C1qa, Cd63, Mob1a, Tlr13, Vav2, H2-DMb2, Grn, Hexb, Il13ra1, Plxnb2, Adrb2, Pld4, Csf1r, Plgrkt, Plscr2, Pon3, Ppp1r18, Gusb, Cd320,
Elf4, Lag3, Dhcr24, Ppp1r14b, Siglecf, Cd84, Ctsh, Atp6v0e, Col15a1, Cd300c2, Prmt2ip, Irf5, Axl, Ncf1, Pomt2, Gfap, Arhgap45, Trem2, App, Tmem176b, Gdpd3, Stat2, Stard4, C3ar1, Bmf,
Rcbtb2, Dock2, Uba7, Golm1, Usp18, Lyz2, Ccl9, Lpl, Cd180, C1qb, Npc2, Rps18, Trim30a, Cd52, Hpgd, Cd68, Ltc4s, Elk3, Ptprc, Mafb, Irf9, Arpc1b, Il1rl1, Lpcat2, Hcls1,
Dbi, Naglu, Pik3ap1, Cfh, Ctsc, Gpr84, Tgfb1, Slc31a1, Sqle, Csf1, Arhgdib, Rpl10a, B4galt1, Eme2, Flna, Hspb8, Ctsa, Bst2, Laptm5, Adcy7, Rnaset2a, Olfml3, Gmfg, Ccl6, Ctss

Down-regulated or lower (250):
Atp1b1, Faxc, Hipk3, Htr5a, Ylpm1, Septin7, Ccdc184, Plch1, Exoc3, Opcml, Dzank1, Ythdc2, Dpp8, Pcdh9, Kcnmb4, Lgi2, Abca5, Csnk1e, Cand1, Adamts8, Oxr1, Arhgap35, Ppp2r2a, Pvalb, Rnf214,
Trpc1, Npsr1, Zyg11b, Synj1, Slc17a6, Trhde, Tenm2, Tspyl4, Pcdhgb7, Pnma8c, Etv6, Dlgap1, 1700025G04Rik, Erbb4, Runx1t1, Hnrnpul2, Rgs7bp, Plcl2, Dnajc27, Rab3a, Zfp612, B230217C12Rik, Mest, Cobl, Gpr37,
Rtn4, Tars3, Pcdhgb5, Kcnma1, Gm10053, Rapgef2, Flrt1, Kcnip4, Galntl6, Pdpr, Slc24a2, Trim44, Nudt4, Pcdhga11, Fam81a, Ttc33, Mme, Mtor, Dscam, Cacnb4, Mapt, Ckmt1, Lamc2, Syt1, Nptn,
Pot1a, Pum1, Kidins220, Tmem108, Dld, Fzd3, Sucla2, Syt11, Akt3, Ppm1l, Nceh1, Rap1gds1, Elavl2, Grik3, Zmym2, Agbl4, Gpr176, Cyria, Kcnd2, Champ1, Dnajc6, St8sia1, Lpgat1, Oxct1, Ddx25,
Hivep2, Prox1, Pcdhga9, Tbr1, Mapre2, Klf12, Zfp365, Wdfy3, Ncoa2, D430041D05Rik, Satb2, Poc5, Rab3b, Rab6b, Castor2, Myo5a, Csrnp3, Etl4, Chrna4, Ube2n, Ncoa6, Cort, Samd4, Arnt2, Stxbp5l,
Deptor, Tenm3, Fry, Septin6, Mdh1, Abcg1, Foxp1, Clvs1, Kcnq5, Tbc1d9, Rmnd5a, Gpr158, Vmp1, Zbtb4, Tshz2, Serpini1, Gabra1, Ppargc1a, Bag5, Aak1, Tppp, Iqsec1, Htra4, Gng4, Grm8,
Septin8, Fam169a, Gmps, Usp33, Pakap, Nalcn, Stxbp1, Dixdc1, Slc38a1, Slc32a1, Helz, Prrc2c, Eif4g3, Agtpbp1, Nap1l3, Clec16a, Prkcb, Ankrd34b, Dnm3, Smim13, Sema6d, Arhgap32, Sobp, Atp2b3, Ankrd45,
Kcnab1, Abcg4, Pitpnc1, Pak1, Stam, Wasf3, Spock2, Vsnl1, Slc25a12, Kifap3, Adgra1, Fmn2, Arfgef1, Trim66, Far2, Atp2a2, Asap1, Ttc3, Scn2b, Dock3, Gad1, Ank1, Tekt5, Krt222, Arap2,
Kcna2, Nrip3, Slc4a8, Txndc16, Ccdc177, Satb1, Magi2, Gabra5, Cnot1, Prepl, Gm12693, Mcf2, Cyfip2, Dennd5b, Dcp2, Nrcam, Kif21a, Slain1, Bnip3l, Spag9, Rspry1, Nfix, Gatad2b, Klf7, Bri3bp,
Gucy2g, Prss12, Dmxl2, Nckap1, Pafah1b2, Parm1, Ccn2, Hs6st3, Cadps, Etv1, Camta1, Enpp5, Tle4, Bcat1, Ppm1a, Abat, Scn8a, Kcnc2, Sstr4, Hcn1, Mapk9, Zfpm2, Psd3, Robo2, Prkacb
